# Phentolamine-44 mg/kg in Saline-Rat-Heart-1d

Organism: Rattus norvegicus
Source: Enrichr library DrugMatrix
Set type: genes differentially expressed in rat or human cells and tissues after a compound
Resource: https://ntp.niehs.nih.gov/drugmatrix/

Up-regulated or higher (288):
Eif3a Prdx1 Itga8 Hnrnpa1 Igfbp5 Cavin3 Aoc3 Baz1b Gask1b Phlda3 Ccdc80 Lhfpl6 Hip1 Ptgis Eif4a1 Popdc2 Nnt Fhl1 Cryab Rpl39 Tle5 Rps6 Rpl12 Lamp1 Acsl1
Tmed2 Nnat Hltf Tmcc2 Pfkm Bhlhe41 Abi3bp Spag9 Poglut3 Usp21 Ppp1r18 Laptm4b Tceal9 Arhgap21 Cox5a Actn2 Myh11 Ypel3 Ctbp1 Sfrp2 Hspb8 Anxa1 Ak3 Bgn Plpp3
Armc10 Tfam Trak2 Lrpprc Slc25a20 Uqcrc2 Snx33 Unc119 Akr1a1 Hipk2 Col6a3 Hadh Thbs4 Sirt5 Myl3 Rbpms2 Rmnd5a LOC685548 Atp5mc2 Anxa5 Vkorc1 Bag3 Prdx2 Atp5po Pdk2
Rnf10 Csrp1 Rtn4 Hectd1 Mrfap1 Med1 Tpt1 LOC100125365 Cidea Cox6a2 P4hb Mfap5 Coa5 Ptpn3 Strn4 Mybpc3 Rhot1 Tuba1b Serf2 Son Dennd2b Abca8a Acta1 Dcn Trim35
Samm50 Casq1 Notch1 Ndufa10l1 Fhl2 Pdp1 Obscn Hfe Pde4dip Cited4 Rps3a Srsf11 Jam2 Csrp3 Alox15 Sgcb Nek7 Sln Hprt1 Dlc1 Trak1 Dsp Scn7a Pgm2 Fndc1
Ltbp4 Sparc Atp1b3 Cd63 Htra3 Ccng1 Pgk1 Cox7b Rhoa Pitpnb Myh9 Atp5mf Dennd5a Csde1 Itgb1 Wipf1 Fasn Lzts2 Psmc2 Ccdc47 Zfp219 Dync1li2 Tagln Slain2 Idh3g
Ctsd Plcg1 Ccn3 Wipf3 Rpl10a Nexn Atp5pb Mef2a Ttn Ppp1cc Zfp330 Nrbp2 Fbxw11 Alas1 Col5a1 Zeb1 Hipk1 Cd36 Tpm2 Npc2 Tns1 Cnn1 Clic4 Arid2 Mylk3
Casq2 Kansl2 Bri3 Eln Cbx6 Nedd4 Pacsin2 Tnfsf12 Vim Kcnk3 Bsg Dgat2 Vegfb C20h6orf136 Mllt6 Creg1 Lix1l Isca1 Pdk1 Fgl2 Herpud1 Slc4a3 Hspb7 Slc12a7 Kdelr1
Retsat Lrp1 Golga4 Gnao1 Phospho1 Wbp2 Slc2a4 Pttg1ip Npm1 Cavin1 S100a4 Sptbn1 Lamb2 Col6a1 Tgfb3 Dstn Kmt2b Numa1 Prpf6 Rab11b Plxnb1 Fkbp1a Sparcl1 Aldh3a2 Trim72
Arf5 Phldb1 Selenop Acta2 Coq9 Copb2 Fh Rps17 Clu Slc25a3 Cpeb4 Rack1 Hrc Ppp2r1b Psma1 Ndrg4 Rpl10 Bzw1 Gadd45a Map3k12 Flna Ucp2 Ing4 Plec Col1a1
Adprhl1 Myadm Postn Cycs Srsf5 Psmd11 RGD1561181 Ldhal1 Tjp1 Vps29 Adamtsl4 Gda Gpr21 Ppm1a Ldha Penk Got2 Tmem134 Fstl1 Gdi2 Usp2 Itm2c Ckm Apoe Slc6a8
Trim63 Nr1d2 Htra1 Wdr13 Rcn3 Snx3 Loxl1 Ppm1b Ucp1 Canx Tln1 Gypc Ndufb10

Down-regulated or lower (312):
Apoo, Ece1, Tgm2, Rbm18, Vps51, Dcxr, Mrps28, Usp5, Ldhb, Rtl8a, Tmem38a, Sorbs1, Nme2, Baat, Cops6, Sh3bgr, Timm17a, Sdcbp, Prph, Psme1, Urm1, Cox15, Btbd1, Ppp2cb, Ndufs2,
Ca14, Macrod1, Adora3, Immt, Asic3, Rras2, Stard7, Mrpl21, Ivd, Tpm1, Urod, Ugp2, Cdc42, Arf4, Mtmr2, St3gal6, Eif4e, Glul, C1qbp, Selenoh, Dusp7, Tbca, Ndufb11, Adsl, Klc1,
Gtf2h5, Esd, Ifrd1, Zfand6, Kpna3, Fez2, Manf, Nop10, S100a13, Hopx, Chmp5, Hadhb, Eif5, Bag1, Ywhah, Ankrd46, Banf1, Atp5f1a, Ndufaf3, Auh, Btf3, Gpc1, Pts, Amfr, Tmem126a,
Papss1, Amhr2, Ibsp, Abra, Pkig, Ndufs6, Acat1, Tpbg, Ciapin1, Mrpl41, Psmb4, Eef1b2, Chpt1, Hibadh, Thap3, Babam1, Atosb, Uqcrh, Ltap1, RGD1565157, Hrg, Pklr, Mgat3, Acaa2, Smim7,
Bud31, Egln1, Gbe1, Lage3, Dhrs11, Nudt4, Slc4a1ap, Ndufb7, Hmgb1, Cmbl, Itga7, Psme2, Ndufa5, Zc3h15-ps3, Phlda1, Mrps30, Smad5, Rbis, Ilk, Mrpl45, Inhbe, Ubl3, Psmb7, Obscn, Cavin2,
Ppp2ca, Slc7a1, Ppa1, Ppp1r3c, Guk1, Tmem256, Acads, Rpl6, Ldhd, Depp1, Vps72, Chst10, Jtb, Vdac2, Mrpl16, Il2rg, Mrps33, Fabp4, Coq10a, Nptxr, Mtx2, Aldh6a1, Atp6v0b, Zfp638, Glod5,
Fcf1, Mpc1, Prpf19, Rpl23, Timm21, Psmb9, Acyp1, Hikeshi, Serpina3c, Sdhb, Cxxc5, Churc1, Sdhd, Napa, Ptcd3, Mrps7, Cr1l, Ldaf1, Btg2, Kiaa1191, Tmem204, Clpx, Inpp5a, Hao2, Psma5,
Alkbh3, Scn4a, Sypl1, Hsbp1, Kcna2, Tcp1, Ppp1cb, Acadl, Echdc2, Ndufaf8, Mrps24, Snx5, Mrpl30, C1qb, Eif2d, G0s2, Pxmp2, Clta, Mcee, Rnase4, Ran, Babam2, Etfb, Sod2, Atp5mc1,
Sub1, Cd74, Mdh2, Icam1, Tomm22, Mrps12, Clybl, Pecr, Kgd4, Pdlim1, Psma6, Txn1, Tnni3, Atp5f1c, Cops2, Tyrobp, Lsm5, Os9, Nomo1, Swi5, Atp5mc3, Rps8, Dnpep, LOC120102456, Fos,
Dnajc15, Emc6, Pacc1, Pabir1, Mlip, Col4a5, Arl6ip5, Pgam1, Rhoc, Irf9, LOC100910973, RT1-Da, Dram2, Ndufv2, Cs, Ybx3, Trappc13, Plac8, Sar1b, Sorbs2, Itgb1bp2, Micos10, Cops9, Acadvl, Krcc1,
Uba2, Acadm, Hspa5, Mfn2, Arl2bp, Wdr83os, Ube2j2, St3gal5, Rps20, Bcap31, LOC690109, Fam162a, Ndufb8, Fbxw5, Shmt2, Ccl6, Gpx3, Lgalsl, Prap1, Dync1i2, Suclg1, Lmcd1, Pcca, HIAT1, Cpt1b,
Cox14, Ndufa3, Vdac3, Mrpl28, Slc25a4, Doc2g, Arl8b, Tcp11l2, Gstp1, Mrpl15, Hspa8, Ddit4l, Snrnp27, Bckdhb, Ndufb5, LOC494529, Tspan3, Actr10, Mrpl4, Card19, Gfm1, Hspe1, Faap24, Pccb, Ankrd13c,
Bzw2, Pcbp1, Timm10, Mrpl27, Mrps35, Tmem147, Chchd3, Atp1b1, Plpbp, Apln, Ciao2b, Fundc1
